CPC006 SNGM 6H-isoliquiritigenin-10.0
Homo sapiens, Enrichr library LINCS L1000 Chem Pert

Set type: genes differentially expressed after treatment with a drug or compound
Resource: https://clue.io/

Up-regulated or higher (82):
ATIC, BAZ2A, APOE, ASGR2, RTN3, INHBE, PMPCA, RARB, DDX19A, DYRK1B, ZNF586, EDA, ECEL1, FBXL12, GAPDH, ASB4, PHGDH, TCERG1, DUSP14, CEP68, CREB3L1, CDK10, ALPK1, STC1, EIF3G,
PTPN21, NR2F6, MLEC, ABCA5, TRIM38, ARID4B, BABAM2, SYNGR3, ABCA6, ANKRD12, ATG9A, UBQLN2, TCF3, AGRN, NPBWR2, UBE2C, CEP57, NUDT21, NPRL3, HNRNPA3, GNAT1, CCL17, ABCA1, BBS4, KARS1,
PTK2B, ST3GAL6, ATRX, P2RY13, RC3H2, SLC27A3, IL16, BSPRY, PHKA1, CAPZA2, ATP6V0A1, MBNL2, MTHFD2, BAX, FN1, EMILIN1, HSPH1, BRCA2, ATXN10, ACKR4, TMEM258, CCL25, HSP90B1, ASMTL, NREP,
VWA7, EI24, PMS2P5, DICER1, GAA, AAGAB, CACYBP

Down-regulated or lower (80):
- PTPRA (protein tyrosine phosphatase receptor type A)
- PDE4DIP (phosphodiesterase 4D interacting protein)
- ELK4 (ETS transcription factor ELK4)
- PPID (peptidylprolyl isomerase D)
- HHLA1 (HHLA1 neighbor of OC90)
- WSB2 (WD repeat and SOCS box containing 2)
- LYST (lysosomal trafficking regulator)
- ZNF83 (zinc finger protein 83)
- ARHGAP35 (Rho GTPase activating protein 35)
- DSP (desmoplakin)
- APMAP (adipocyte plasma membrane associated protein)
- CPSF7 (cleavage and polyadenylation specific factor 7)
- KRT84 (keratin 84)
- SGF29 (SAGA complex associated factor 29)
- EDA2R (ectodysplasin A2 receptor)
- CDH17 (cadherin 17)
- PPIB (peptidylprolyl isomerase B)
- PTPRC (protein tyrosine phosphatase receptor type C)
- CCDC81 (coiled-coil domain containing 81)
- DAXX (death domain associated protein)
- RABEPK (Rab9 effector protein with kelch motifs)
- MYL9 (myosin light chain 9)
- ALDOA (aldolase, fructose-bisphosphate A)
- GTF3C3 (general transcription factor IIIC subunit 3)
- PPP4C (protein phosphatase 4 catalytic subunit)
- TMEM230 (transmembrane protein 230)
- DTNB (dystrobrevin beta)
- SPDL1 (spindle apparatus coiled-coil protein 1)
- CES3 (carboxylesterase 3)
- CEP68 (centrosomal protein 68)
- IQCH (IQ motif containing H)
- EIF1AX (eukaryotic translation initiation factor 1A X-linked)
- CHD3 (chromodomain helicase DNA binding protein 3)
- CLEC1B (C-type lectin domain family 1 member B)
- GM2A (ganglioside GM2 activator)
- DUSP3 (dual specificity phosphatase 3)
- CETN3 (centrin 3)
- ASPH (aspartate beta-hydroxylase)
- WNT7A (Wnt family member 7A)
- AOX1 (aldehyde oxidase 1)
- EPHX2 (epoxide hydrolase 2)
- CHRNG (cholinergic receptor nicotinic gamma subunit)
- PLXNA1 (plexin A1)
- NALF2 (NALCN channel auxiliary factor 2)
- CERS4 (ceramide synthase 4)
- ZNF821 (zinc finger protein 821)
- BNC2 (basonuclin zinc finger protein 2)
- ANGPT2 (angiopoietin 2)
- PIN1 (peptidylprolyl cis/trans isomerase, NIMA-interacting 1)
- BPESC1 (blepharophimosis, epicanthus inversus and ptosis candidate 1)
- SNX13 (sorting nexin 13)
- KCNJ16 (potassium inwardly rectifying channel subfamily J member 16)
- RGS5 (regulator of G protein signaling 5)
- PTPN13 (protein tyrosine phosphatase non-receptor type 13)
- STAT5B (signal transducer and activator of transcription 5B)
- AGPAT4 (1-acylglycerol-3-phosphate O-acyltransferase 4)
- SIKE1 (suppressor of IKBKE 1)
- IGF2R (insulin like growth factor 2 receptor)
- H4C4 (H4 clustered histone 4)
- CDKN2D (cyclin dependent kinase inhibitor 2D)
- GPRASP3 (G protein-coupled receptor associated sorting protein family member 3)
- ACTB (actin beta)
- CLN3 (CLN3 lysosomal/endosomal transmembrane protein, battenin)
- IER3 (immediate early response 3)
- ADCK2 (aarF domain containing kinase 2)
- FUBP1 (far upstream element binding protein 1)
- ALDH3B1 (aldehyde dehydrogenase 3 family member B1)
- RETREG2 (reticulophagy regulator family member 2)
- QTMAN (queuosine-tRNA mannosyltransferase)
- CYLC1 (cylicin 1)
- RFPL2 (ret finger protein like 2)
- DTNA (dystrobrevin alpha)
- HAVCR1 (hepatitis A virus cellular receptor 1)
- DHRS2 (dehydrogenase/reductase 2)
- TP53BP1 (tumor protein p53 binding protein 1)
- ALDH9A1 (aldehyde dehydrogenase 9 family member A1)
- CAST (calpastatin)
- SPAG7 (sperm associated antigen 7)
- CNPY2 (canopy FGF signaling regulator 2)
- SSTR3 (somatostatin receptor 3)
